Mouse liver 4 months vs 10 months GSE3150 aging:324
Mus musculus, Enrichr library Aging Perturbations from GEO

Study: GSE3150
Set type: genes differentially expressed between older and younger samples
Resource: http://www.ncbi.nlm.nih.gov/geo/

Up-regulated or higher (361):
Ass1, Cidea, Aacs, Cyb5b, Acat2, Cnn3, Igkv6-23, Serpinf1, Amfr, Plekhb1, Gpam, Hamp2, Ugt1a10, Ywhab, C4bp, Got1, Iscu, Slc29a1, Pzp2, Cebpb, Serpinf2, Cnbp, Vtn, Ubb-ps, Slc2a2,
Angptl8, U2af2, Hgfac, Herpud1, Acaa2, A130040M12Rik, Hhex, Inhca, Naca, Dcaf11, Gckr, F2, Agpat2, Cyp2c29, Ugt2b36, Cat, Fitm1, Prodh, Cfhr1, Hsd17b4, Ncoa4-ps, Akr1c12, Orm2, Ftcd, Tcl1b3,
Gm13363, Sema4g, Aqp9, Dbi, Eef1a1, Ap3s1, Srsf5, Itih3, Tpi1, Acaa1b, Tfr2, Nudt19, Itih4, Tmt1b, Tef, Ugt2a3, Cd81, Gpt, Fmo5, Qdpr, C78339, Pdcd4, Stra6l, C6, Mdh1,
Bhlhe40, Arrdc3, Akr1a1, Hbb-b1, Hspa8, Ghr, G6pc1, Gstm3, Prdx6, Khk, Tmem176a, Mug3-ps, Glrx5, Clu, Ces1f, Cfi, Akr1c14, Dpyd, Cyp2d22, Ugt2b35, Hnf4a, Itih1, Pcyt2, Alad, Hp,
Aco1, Itm2b, Apoc4, Csad, Mat1a, Nhsl3, Pgrmc1, Rps27l, Cdo1, Pah, Hsd11b1, Tmt1a, Kng1, Selenbp1, Ctsh, Mtarc1, Aox1, Atp5f1b, Gcdh, Cyp3a11, Tcp1, Galt, Aqp1, Serping1, Higd1c,
Pklr, Hrg, Pttg1ip, Hc, Gsta3, Acox1, Fbp1, Cers2, Nrn1, Lactb2, Errfi1, Cth, Pisd-ps1, Plpp3, Sord, Hba-a2, Enpep, Slc37a4, Ugp2, Srebf1, Prpsap1, Ugt2b5, Pank1, LOC100048884, Upb1,
Ephx1, Neat1, Gm13430, Uox, Cd5l, Lpcat3, Ei24, BC052688, Scarb2, Tdo2, Serpina3m, Fah, Hpn, Ugt3a1, Ces1d, Pisd-ps3, Hjurp, 6430706D22Rik, Abhd14b, Pafah2, Gstm1, Zeb1os1, Pygl, Hnrnpk, Cct6a,
Psmb5, Vwce, Gstz1, Gls2, Apol7a, Rpl9, Ces1e, H3f5, Ces2e, Sucnr1, Slc25a10, Serpind1, Gm3579, F13b, Upp2, Raet1a, Rnase4, Ces1g, Fasn, Lamp1, Bnip3, Tmsb4x, Oaf, Saa1, Abcc3,
Elovl6, Rpl6, Cyp2a5, Zfp207, Asl, AY036118, Adk, Arf1, H2-L, Zfp445, Gpld1, Cyp2d26, Slc27a5, Slc26a1, Rpl11, Amy1, Dctn2, Pdcd6, Gpt2, Mknk2, Slc25a1, Rcl1, Vma12, Blvrb, Saa2,
Serpina3n, Mlxipl, Cyp3a25, Sds, Gnmt, Serpina6, Ambp, Ces2c, C3, Dmac1, Erg28, Sema4a, Acad11, Gsta2, Rdh9, Lap3, MARC2, Serpina7, Pls3, Idh1, Uqcrfs1, Alas1, Slc25a47, Aldh6a1, Slc38a4,
Lpin1, Slc22a1, Man2a1, Ctsl, Azgp1, Cyp3a13, Chpt1, Rps6-ps4, Rplp0, Ywhaz, Agxt2, Abcb4, Cyb5a, Bsg, Pabpc1, Arsa, Chdh, Efhd2, Apoa4, Glo1, Tfpi2, Tkt, Cyp2d9, Etfb, Pex7,
Lgals1, Cyp2c50, Rida, Slc47a1, Pigr, Steap4, Etnk2, C4b, Cyp2b9, Ndrg2, Ces1c, Gys2, Otc, Thrsp, Dgat2, Crp, Por, Rpl3, Slco1b2, Hbb-b2, Hint1, Golga7, Hebp1, Acaa1a, Rps3a1,
Cyp26a1, F5, Rpl34, Rpl4, Ctsz, Lipc, Ak2, Angptl3, Nherf1, Dbp, Aldh2, Tmem176b, Hgd, Miga2, 3930401B19Rik, Aldob, C8a, Pdhb, Scand1, Inmt, Suox, Morf4l1-ps1, Gatd3a, Gsta1, Ndufa6,
Hadh, Ifitm2, GM6453, Inpp5j, Slc38a3, Oat, Stard7, Pm20d1, Agmat, Cyp2d10, Ugdh, Rgn, Mfsd2a, Mia2, Adh5, GM19491, Acly, Eno1b, Pabpn1, Nsfl1c, Hsd17b6, C1s1, Lpin2, Proc, Vdac1,
Haao, Adh4, Acbd5, Arg1, Aldh8a1, Cyp7a1, LOC100503721, Rpl17-ps9, Kyat3, LOC100504784, Agmo

Down-regulated or lower (237):
1200016E24RIK, Actb, Actg1, Ahsg, AI195470, Alb, Anpep, Apoa1, Apoa2, Apoa5, Apob, Apoc1, Apoc3, Apoe, Apoh, Apom, Atp5f1a, Atp5f1d, Atp5f1e, Atp5me, Atp5mf, Atp5mk, Atp5pd, Atp5pf, Bhmt,
Brd2, Btg2, C8b, C8g, C9, Capns1, Cd1d1, Cdc34, Cdhr5, Ceacam1, Ces2a, Chchd10, Cldn3, Comt, Cox5a, Cox5b, Cox6a1, Cox6b1, Cox7a2, Creld2, Crot, Ctdsp1, Cyc1, Cyp2a12, Cyp2c39,
Cyp2c68, Cyp2c70, Cyp2e1, Cyp4a10, Cyp7b1, Dct, Ddc, Ddt, Decr1, Decr2, Dio1, Dnajb1, Dnajb9, Dusp1, Dusp6, E430024C06RIK, Eci1, Egr1, Ehhadh, Elovl2, Elovl3, Ero1a, Etfa, F12, Fabp2,
Fam25a, Fga, Fgb, Fos, Gclc, Ggact, Gjb2, Gldc, Gm10221, Gm10268, Gm10335, Gm16374, GM20253, Gm3150, Gm8225, Gpd1, Gpi1, Gstp1, H1f2, H2ac18, H3f3b, Hacl1, Hadha, Hax1, Hmgcs1,
Hpx, Hsd17b12, Hsd17b2, Hsd3b2, Hsd3b5, Hsp90b1, Hspa5, Hspe1, Id2, Idi1, Ier2, Igf1, Igfbp1, Igfbp4, Iigp1, Insig2, Jun, Junb, Ldha, Lgals9, Lgalsl, Lifr, Lipa, LOC100503055, LOC630855,
Manf, Mgll, Mpc2, Mt1, Mup2, Mup3, Mup7, Ndufa1, Ndufa12, Ndufb11, Ndufb7, Ndufc1, Ndufs8, Ndufv3, Nr4a1, Id3, P4hb, Paqr9, Pdia3, Pebp1, Phlda1, Plcxd2, Plin2, Pnpla7, Pnrc1,
Rbp4, Pon1, Ppa1, Ppib, Psmb7, Psmd8, Pxdc1, Pxmp4, Rarres1, Rdh7, Retsat, Rnf125, Zfp36, Rnf149, Rpl13a, Rpl18a, Rpl19, Rpl23a, Rpl27a, Rpl28, Rpl31-ps12, Rpl36, Rpl38, Rpl39-ps1, Rpl41,
Rpl7a, Rplp1, Rplp2, Rps10, Rps11, Rps18, Rps18-ps6, Rps26, Rps27rt, Rps28, Rps29, Rps5, Rps8, Rpsa, S100a10, Sar1b, Scap, Scd1, Sdc4, Sdf2l1, Sec14l2, Selenop, Sephs2, Serp1, Serpina1a,
Serpina1c, Serpina3k, Serpinc1, Sigmar1, Slc22a7, Slc25a30, Slc27a2, Slc6a13, Slco1a1, Sod1, Spp2, Stard10, Sult2a8, Syvn1, Tkfc, Tlcd2, Tle5, Tma7, Tmem147, Tmem205, Tmem37, Tmprss6, Tpt1, Trf, Trp53inp2,
Tsc22d1, Tspan31, Ttr, Tuba4a, Tubb2a, Ubc, Uba52, Ugt2b1, Uqcrb, Vkorc1, Wfdc21, Zfp36l1
